MCF7 MOCETINOSTAT 100NM 24H
Homo sapiens, Enrichr library Sciplex Drug Perturbation Signatures 2025

Set type: genes differentially expressed after treatment with a drug or compound
Resource: https://jaspar.elixir.no/

Up-regulated or higher (497):
KRT13, RSU1, IFITM3, RAB29, RMND5B, AFF4, EYA2, VAMP8, PRKAG2, GTF2IRD1, TLK1, XBP1, NELFCD, SMIM14, FBXW7, ERBB3, R3HCC1L, PTPRK, TANK, NUFIP2, IST1, PRKCE, RNF114, ZNF703, COL4A5,
CLCN3, ZBTB43, DST, ABL1, BAZ2B, SEPHS2, ISG15, GRINA, WASF2, RAPH1, RREB1, ZNFX1, NEURL1B, NAV1, TUBA1A, ATXN1, HNMT, BLTP3A, GALM, PACS1, MNX1, FAM168A, RHOBTB3, RC3H2, PSPC1,
NEK6, SMAD3, RUNX2, SEMA3B, MFGE8, TRAPPC10, NAV2, RAB3GAP2, MUC1, DENND2C, FHIT, S100A10, IFI27, DLC1, APP, RALGDS, POU2F1, PLIN4, KRT80, HSPB1, USP3, SNX27, PAIP2, TANC2, ZNF292,
RORA, PRR11, EEIG1, ACTN4, SCMH1, CEACAM5, LYPLAL1, STARD7, ARFGEF3, TMEM135, EMP2, GIPC1, NEDD9, TM7SF2, GIPR, MRTFA, HDAC8, ZNF629, STC2, DERA, VPS4A, SLC38A1, PLAC1, KPNA4, SLC25A43,
CENPF, RPL35A, PSMB7, NCAPG, MYADM, CCND3, BCAM, GNA14, NPEPPS, ZNF43, RSRP1, ERBB4, COQ5, OSBPL10, CLDN4, RHPN2, ADGRG6, DNAAF9, SGPP1, LPP, SRSF10, PABIR3, PTBP2, H1-10, RHBDD1,
UNC13D, APOLD1, LAMA5, RNF223, LRRFIP2, MINDY1, ATP2B4, CALM2, PLCH1, SDHC, PFN2, MECOM, PTGR1, GDF15, LMNA, KIAA1958, BCAS4, PRTG, ZNF106, MRPL40, DEGS1, NF1, ANO6, MLLT6, SAMD9,
MSL2, PAWR, SLC11A2, SLC25A17, COA1, ZNF516, PYROXD2, TXNRD1, CCDC83, KLHDC10, COPA, LGALS3, AHNAK, ARL5B, ELAC2, ERP44, POLR1D, H2AX, TBL1XR1, TOP2A, RPS4X, NCOA3, ATRNL1, ARPC3, MED15,
METTL8, ZBTB25, DSCAM, AURKB, PTMA, AZIN2, AFF1, KPNA2, TULP4, UBE3C, ATXN3, XRCC5, EPB41L1, PANK2, MTUS1, ADGRE5, CCDC88C, DMKN, TADA2B, PPP2R2A, CDV3, CELSR2, MYO1B, SPNS1, KRT19,
SLC6A14, PPHLN1, KDM5B, WHRN, SREBF1, EMCN, TTC17, KLHL5, BNIPL, RBM47, G3BP2, PPP1R9A, SYAP1, CLIP1, RBPMS, ZFP36L2, FOXP1, CEMIP, IGF2BP2, SEC31A, TMEM9, ERMP1, SLC10A7, ERRFI1, IFI6,
CCN5, AGPAT3, RTN4, GET1, PRELID2, RPS10, PAPSS2, LRCH1, RAB31, PIP5KL1, TGFB2, FKBP3, SYTL2, XPO1, PPP1R13L, RAP1GAP2, NHS, USP11, CRABP2, LPIN1, SMC4, CEMIP2, IER3, LASP1, ILRUN,
CORO2A, PHF20, RCC1, YBX1, DNMBP, NKAIN1, NBAS, MACC1, N4BP3, NOB1, CXXC5, JUP, SLC39A6, BCAS1, EIF3J, LAPTM4A, AP1S3, RAPGEFL1, TNRC6A, ZMYND8, OXR1, KRT18, GCC2, ITGB3BP, RBMS2,
LONP1, MBNL2, SLC38A2, ZFAND3, TUBA1C, HIF1A, ABCA12, ARHGAP12, SAE1, RPL23A, LATS1, CAMK1D, SFXN2, RANBP9, GDPD1, NOVA1, PIP5K1A, GNB1, ZNF800, OAS3, KIF1B, SGCG, NAA40, SLFN5, MYO6,
UGDH, ZMYM2, CBL, STAT6, KIF5B, BASP1, PLEKHH2, TSPAN15, PBX1, FGF13, SAMD12, GPRC5A, DDX5, RAB3GAP1, TIFA, CYP1B1, FARP1, BMPR1A, NAPEPLD, FAXDC2, HP1BP3, CTDSPL2, PCMTD1, ANKRD28, PARP14,
KMT2D, TMSB4X, SCFD1, LURAP1L, TRAPPC6A, RAD9A, LTBP3, ERCC1, ZBTB7A, WWTR1, EIF3D, ZFHX3, RFC2, SCD, USP9X, PDIA4, KIF11, MSI2, PKN1, NUP98, PLEKHG2, DSG2, ASPM, KCNMA1, TTBK2,
AREG, HSH2D, SETD2, CA12, TMSB10, ZNF609, MAX, INVS, NR6A1, ATP9A, XRRA1, LEKR1, FNBP4, BMP7, PKIB, CHKA, TBX2, SREK1IP1, FMNL2, ADGRL1, ZNF217, RPL15, FXR1, LXN, CEP95,
PMP22, MYO5A, PTPN13, CREB1, MKNK1, ACSS3, AK7, NACC2, PCBP2, CENPE, FAM222B, POTEF, MAPK10, CHD7, FAM114A1, TPD52, SOX4, ROBO1, ENSA, KIAA1217, COX6A1, SEMA4B, IGF1R, PGPEP1, PHF21A,
IBTK, ADAR, QPRT, ARID3A, CITED2, MSMB, CCT8, RTCB, TARS2, AAK1, DDHD1, METAP2, NEBL, FBXL2, UBE2K, SPATS2, VEZT, NRIP1, LGALS3BP, TXNIP, TTC28, JARID2, SLX4IP, EPB41L5, FYCO1,
ZCRB1, TRIM37, ABLIM1, MYO1D, SUSD6, THADA, SERP1, RNFT2, PGR, SPATA6L, GTPBP4, KRT8, RASGRP1, BCL2, CCNK, CTNNA3, ACTG1, MPP7, BCAS3, SPTY2D1, CAPNS1, CD2AP, UBE2I, SERPINA3, COX7C,
TENT2, BST2, CABLES1, S100P, LAPTM4B, MAPKAPK2, FOXO3, YTHDF3, ORAI2, JADE3, NDE1, ABHD2, PCDHB16, NT5C2, FCHSD2, ELOVL6, ARHGEF28, GLRA3, TCF12, KLHL23, CUEDC1, PRRC2B, INSR, DNM2, RBM15,
NIPSNAP1, SEMA4A, JUND, ZKSCAN1, PPM1E, GPR160, LRCH3, FBXO34, THBS1, IFT52, KIF14, FANCD2, CEP170, TNFRSF11B, GPD2, MARCHF1, DIAPH3, EFR3A, PRPF38B, TCERG1, CYRIB, RIPOR3

Down-regulated or lower (499):
ABI1, ABR, ACACA, ACTR2, ADARB1, ADCY1, ADI1, ADNP, AFAP1, AGO3, AGR2, AHCYL2, AK1, AKAP13, AKAP9, ALCAM, ALMS1, AMBRA1, ANKFY1, ANKRD12, ANKS1A, ANKS1B, ANP32B, AP3B1, APLP2,
APOD, APPBP2, ARHGAP35, ARHGEF12, ARIH1, ARL15, ARMC9, ARTN, ASCC3, ASH1L, ATAD2, ATF5, ATG7, ATP2B1, ATP6V0D1, ATRX, ATXN2, BAZ1A, BCAP31, BCAS2, BCLAF1, BDP1, BICDL1, BPTF, BRCA1,
BRD4, BRI3BP, BRIP1, BRWD1, BSG, BTBD7, CACNG4, CALCR, CALM1, CALR, CAMKMT, CAPN7, CASK, CCAR1, CCND1, CCSER1, CD63, CD81, CDC42BPB, CDT1, CENPB, CENPP, CEP350, CHD6, CKAP4,
CLASP2, CLSTN2, CLTC, CLU, CMIP, CMTM4, CNKSR3, CNOT2, COG5, COMMD10, COP1, CORO1B, COX4I1, COX6C, COX8A, CREBBP, CSDE1, CSNK2A2, CST3, CTNND2, CTSA, CUL3, CYB561, DARS1, DCAF7,
DCPH1, DCTN4, DDOST, DIAPH1, DIDO1, DIP2A, DIP2C, DLG1, DOCK1, DSPP, EDF1, EEF1A2, EIF4G3, ELF2, ELOF1, ENO1, EPC2, EPHA6, EPS15, ESR1, ETF1, EVL, EXOC6B, EXT1, FAF1,
FAF2, FAM174B, FANCA, FBXL17, FBXL20, FDPS, FGD4, FGF12, FKBP4, FLNB, FREM2, FZR1, GAN, GAPDH, GATA3, GDI2, GFRA1, GLG1, GLYR1, GMDS, GNAQ, GNGT1, GOLGA2, GOLGA4, GOLGB1,
GPATCH2, GPATCH8, GPC6, GPHN, GRB2, GRHL2, HACD2, HACD3, HDGFL3, HDLBP, HEATR5B, HECTD1, HECW2, HELLS, HELZ, HERC4, HIP1, HIPK1, HIPK2, HM13, HNRNPF, HNRNPR, HS6ST3, HSP90AA1, HSPA5,
HSPA9, IDE, IGFBP5, IMMP2L, INO80, INTS2, IQGAP1, ITGAV, ITGB4, ITSN2, JMJD1C, KANSL1, KDM2A, KDM3B, KIAA0319L, KIF21A, KLHL20, KMT2C, KPNB1, LARGE1, LDLR, LIN52, LLGL2, LMAN2, LMBR1,
LOC112694756, LONRF2, LRP1B, LRPAP1, LRPPRC, LTBP1, MACF1, MACROD2, MAD1L1, MALRD1, MAN1A2, MAP3K3, MAP4K5, MARK3, MAST2, MAST4, MCM9, MDM2, MED13, MED13L, MKI67, MLEC, MLPH, MON2, MROH1,
MRPL13, MSH3, MTDH, MTMR12, MTSS1, MYO5C, MYO9A, MYOF, MZT2B, N4BP2L2, NAALADL2, NCAM2, NCAPG2, NCKAP1, NCKAP5, NCOA1, NCOA2, NECAB1, NFAT5, NFATC2IP, NHSL1, NLK, NOL11, NOP58, NPAS3,
NR2F2, NR3C1, NRBP1, NRCAM, NRG3, NSMCE2, NTN1, NUCKS1, NUMB, OGA, OPA3, OSBPL8, P4HB, PA2G4, PABPC1, PACS2, PAN3, PAPOLA, PARD3, PARD3B, PATJ, PBX3, PCDH7, PCLO, PCSK6,
PCYOX1, PDXK, PEAK1, PEBP1, PERP, PHC3, PHF14, PHLPP1, PHPT1, PHTF2, PIEZO1, PIK3C2B, PIK3R1, PIP4K2A, PITPNC1, PKM, PLCB1, PLEC, PLXDC2, PMEPA1, POLE, POLR1A, POLR2A, PPDPF, PPFIA1,
PPIB, PPM1D, PPM1H, PPP1CA, PPP1R12A, PPP2R2D, PPP3CA, PPP6R2, PRKAR2A, PRKCA, PRKCI, PRKDC, PRKRIP1, PRLR, PROC, PSMB5, PSMD2, PSMD6, PTEN, PTGES2, PTK2, PTPN1, PTPRF, PTPRG, PTPRJ,
R3HDM1, RAB1A, RAB40C, RABEP1, RAD51B, RALGAPA1, RALGAPA2, RANBP17, RAPGEF1, RASSF8, RBFOX2, RBM39, RERG, REV3L, RGS6, RMND1, RNASE3, RNF115, RNF216, RNF38, RPL11, RPL12, RPL13A, RPL18, RPL21,
RPL28, RPL30, RPL32, RPL34, RPL36, RPL37A, RPL38, RPL7A, RPL8, RPLP0, RPLP1, RPLP2, RPN1, RPS12, RPS14, RPS17, RPS18, RPS19, RPS2, RPS21, RPS23, RPS27, RPS29, RPS6, RPS7,
RPS8, RSF1, SAPCD2, SDF4, SDK1, SEMA3C, SERPINA2, SET, SFMBT2, SH3RF1, SHISA9, SIN3A, SIPA1L1, SIPA1L3, SKP1, SLC12A2, SLC19A1, SLC24A3, SLC25A1, SLC25A29, SLC38A10, SLC39A11, SLC43A2, SLC44A1, SLC6A4,
SLC9A2, SLCO3A1, SLF2, SLTM, SMG6, SMIM44, SMYD3, SNRPD2, SOS1, SP3, SPAG9, SPG11, SPIDR, SPINT1, SPPL2A, SPTAN1, SQLE, SRPK2, SRSF4, STARD10, STARD13, STK24, STRBP, STRN3, STT3B,
SULF2, SYNE2, SYNGR2, TAOK1, TAPBP, TBC1D9, TCF25, TCFL5, TESK2, TFF1, TGOLN2, THEM6, THSD4, TMBIM6, TMCC1, TMEM131, TMEM164, TMEM178B, TMEM64, TMTC2, TNRC18, TOGARAM1, TOM1L2, TOP2B, TOP6BL,
TPR, TPT1, TRAPPC9, TRIM24, TRIM28, TRIM33, TRIO, TRIP11, TRRAP, TYW1, UBAP2, UBE2B, UBE2G1, UBE4B, UBN1, UBN2, UBR3, UBXN4, ULK1, USP32, USP48, VAPB, VAV2, VCP, VKORC1L1,
VPS13A, VPS13B, VPS72, VTI1A, WAPL, WDFY3, WDR45, WWOX, XPO4, XPR1, YWHAB, YWHAZ, ZBTB1, ZBTB4, ZC3HAV1, ZDHHC24, ZFC3H1, ZHX3, ZMYM4, ZMYND11, ZNF678, ZNF91, ZSWIM5, ZZEF1
